Organism: Homo sapiens
Source: Harmonizome dataset CMAP Signatures of Differentially Expressed Genes for Small Molecules
Set type: small molecule perturbation
Association: gene-small molecule associations by differential expression of gene following small molecule perturbation
Measurement: gene expression by microarray

Increased expression (100):
- PTGIS (prostaglandin I2 synthase)
- HTATSF1 (HIV-1 Tat specific factor 1)
- SULT4A1 (sulfotransferase family 4A member 1)
- DBP (D-box binding PAR bZIP transcription factor)
- LIMD1 (LIM domain containing 1)
- GGA2 (golgi associated, gamma adaptin ear containing, ARF binding protein 2)
- HRG (histidine rich glycoprotein)
- ACTR2 (actin related protein 2)
- TEX15 (testis expressed 15, meiosis and synapsis associated)
- DNAJB5 (DnaJ heat shock protein family (Hsp40) member B5)
- MMP16 (matrix metallopeptidase 16)
- ZFPM2 (zinc finger protein, FOG family member 2)
- RIBC2 (RIB43A domain with coiled-coils 2)
- CDH6 (cadherin 6)
- UTF1 (undifferentiated embryonic cell transcription factor 1)
- NPY6RP (neuropeptide Y receptor Y6, pseudogene)
- CYP3A4 (cytochrome P450 family 3 subfamily A member 4)
- DNMT3A (DNA methyltransferase 3 alpha)
- ZCWPW1 (zinc finger CW-type and PWWP domain containing 1)
- HBB (hemoglobin subunit beta)
- MDM2 (MDM2 proto-oncogene)
- ATN1 (atrophin 1)
- C3AR1 (complement C3a receptor 1)
- ITGB1 (integrin subunit beta 1)
- ARMCX4 (armadillo repeat containing X-linked 4)
- IFFO1 (intermediate filament family orphan 1)
- TMPO (thymopoietin)
- LARP4B (La ribonucleoprotein 4B)
- DCAF7 (DDB1 and CUL4 associated factor 7)
- IL5RA (interleukin 5 receptor subunit alpha)
- MADCAM1 (mucosal vascular addressin cell adhesion molecule 1)
- SUGP1 (SURP and G-patch domain containing 1)
- MAP4 (microtubule associated protein 4)
- SLC9A7 (solute carrier family 9 member A7)
- NFKBIB (NFKB inhibitor beta)
- TEF (TEF transcription factor, PAR bZIP family member)
- COMT (catechol-O-methyltransferase)
- APOE (apolipoprotein E)
- ZNF749 (zinc finger protein 749)
- HHLA1 (HHLA1 neighbor of OC90)
- ANGPTL2 (angiopoietin like 2)
- TADA2A (transcriptional adaptor 2A)
- DIO3 (iodothyronine deiodinase 3)
- LPP (LIM domain containing preferred translocation partner in lipoma)
- LCT (lactase)
- FOLR1 (folate receptor alpha)
- MED16 (mediator complex subunit 16)
- PKP4 (plakophilin 4)
- RAB6A (RAB6A, member RAS oncogene family)
- LILRA6 (leukocyte immunoglobulin like receptor A6)
- EPHA5 (EPH receptor A5)
- CTSZ (cathepsin Z)
- SLC24A1 (solute carrier family 24 member 1)
- AHSG (alpha 2-HS glycoprotein)
- TMPRSS6 (transmembrane serine protease 6)
- SLC68A1 (solute carrier family 68 member 1)
- SFTPB (surfactant protein B)
- TP53I11 (tumor protein p53 inducible protein 11)
- SLC16A5 (solute carrier family 16 member 5)
- CAMK4 (calcium/calmodulin dependent protein kinase IV)
- CDKL5 (cyclin dependent kinase like 5)
- H3C12 (H3 clustered histone 12)
- H1-4 (H1.4 linker histone, cluster member)
- GTF2A1 (general transcription factor IIA subunit 1)
- AP1S1 (adaptor related protein complex 1 subunit sigma 1)
- FAM149B1 (family with sequence similarity 149 member B1)
- TLL1 (tolloid like 1)
- MLC1 (modulator of VRAC current 1)
- FLT1 (fms related receptor tyrosine kinase 1)
- PVT1 (Pvt1 oncogene)
- VSIG4 (V-set and immunoglobulin domain containing 4)
- KCTD17 (potassium channel tetramerization domain containing 17)
- AADAC (arylacetamide deacetylase)
- GRM1 (glutamate metabotropic receptor 1)
- PKD1L1-AS1 (PKD1L1 antisense RNA 1)
- GREB1L (GREB1 like retinoic acid receptor coactivator)
- DMRT1 (doublesex and mab-3 related transcription factor 1)
- PDE4D (phosphodiesterase 4D)
- ACVR1B (activin A receptor type 1B)
- NDRG2 (NDRG family member 2)
- MORN1 (MORN repeat containing 1)
- AMPD3 (adenosine monophosphate deaminase 3)
- CEACAM3 (CEA cell adhesion molecule 3)
- BLZF1 (basic leucine zipper nuclear factor 1)
- ZFPL1 (zinc finger protein like 1)
- SMAD5 (SMAD family member 5)
- ZC3H11A (zinc finger CCCH-type containing 11A)
- RNGTT (RNA guanylyltransferase and 5'-phosphatase)
- RRN3P1 (RRN3 pseudogene 1)
- FRZB (frizzled related protein)
- PPIA (peptidylprolyl isomerase A)
- RABEP1 (rabaptin, RAB GTPase binding effector protein 1)
- HTR1B (5-hydroxytryptamine receptor 1B)
- H1-3 (H1.3 linker histone, cluster member)
- MED18 (mediator complex subunit 18)
- CRKL (CRK like proto-oncogene, adaptor protein)
- LINC00312 (long independently transcribed non-coding RNA 312)
- HLA-DPA1 (major histocompatibility complex, class II, DP alpha 1)
- HOXB7 (homeobox B7)
- PDE10A (phosphodiesterase 10A)

Decreased expression (98):
- EFNB1 (ephrin B1)
- LOC257152
- AEN (apoptosis enhancing nuclease)
- TAB1 (TGF-beta activated kinase 1 (MAP3K7) binding protein 1)
- UBOX5 (U-box domain containing 5)
- NDRG4 (NDRG family member 4)
- C1RL (complement C1r subcomponent like)
- LRP4 (LDL receptor related protein 4)
- RGS17 (regulator of G protein signaling 17)
- KIAA0513 (KIAA0513)
- RAC3 (Rac family small GTPase 3)
- WHRN (whirlin)
- ASCC2 (activating signal cointegrator 1 complex subunit 2)
- MOGS (mannosyl-oligosaccharide glucosidase)
- POR (cytochrome p450 oxidoreductase)
- SLC4A2 (solute carrier family 4 member 2)
- MXD3 (MAX dimerization protein 3)
- CBX8 (chromobox 8)
- RHOBTB2 (Rho related BTB domain containing 2)
- H3C8 (H3 clustered histone 8)
- MFGE8 (milk fat globule EGF and factor V/VIII domain containing)
- CRY2 (cryptochrome circadian regulator 2)
- SDC3 (syndecan 3)
- LRRC61 (leucine rich repeat containing 61)
- SPIDR (scaffold protein involved in DNA repair)
- GALNT14 (polypeptide N-acetylgalactosaminyltransferase 14)
- YY2 (YY2 transcription factor)
- FAM53C (family with sequence similarity 53 member C)
- RAB3IL1 (RAB3A interacting protein like 1)
- CSGALNACT1 (chondroitin sulfate N-acetylgalactosaminyltransferase 1)
- HOXC13 (homeobox C13)
- HOXC4 (homeobox C4)
- SLC39A1 (solute carrier family 39 member 1)
- WDR25 (WD repeat domain 25)
- IL24 (interleukin 24)
- GAREM1 (GRB2 associated regulator of MAPK1 subtype 1)
- CCNO (cyclin O)
- KIAA0319L (KIAA0319 like)
- CTDP1 (CTD phosphatase 1)
- H1-0 (H1.0 linker histone)
- LMNB1 (lamin B1)
- TSPYL2 (TSPY like 2)
- PALM (paralemmin)
- AXIN1 (axin 1)
- GATAD2A (GATA zinc finger domain containing 2A)
- MRPL28 (mitochondrial ribosomal protein L28)
- IL17RA (interleukin 17 receptor A)
- KCNJ2 (potassium inwardly rectifying channel subfamily J member 2)
- IFNA17 (interferon alpha 17)
- MAP1S (microtubule associated protein 1S)
- SLC9A8 (solute carrier family 9 member A8)
- DYRK3 (dual specificity tyrosine phosphorylation regulated kinase 3)
- TRAF2 (TNF receptor associated factor 2)
- FAM131B (family with sequence similarity 131 member B)
- MYO1D (myosin ID)
- ZNF573 (zinc finger protein 573)
- RUSC2 (RUN and SH3 domain containing 2)
- PAK6 (p21 (RAC1) activated kinase 6)
- MNX1 (motor neuron and pancreas homeobox 1)
- LYPLA2P1 (LYPLA2 pseudogene 1)
- ZC2HC1C (zinc finger C2HC-type containing 1C)
- ZNF76 (zinc finger protein 76)
- NOTCH1 (notch receptor 1)
- TNFSF9 (TNF superfamily member 9)
- H1-6 (H1.6 linker histone, cluster member)
- MRPL52 (mitochondrial ribosomal protein L52)
- PGPEP1 (pyroglutamyl-peptidase I)
- HSPA1L (heat shock protein family A (Hsp70) member 1 like)
- HROB (homologous recombination factor with OB-fold)
- UNC119 (unc-119 lipid binding chaperone)
- RNF126P1 (ring finger protein 126 pseudogene 1)
- NPM3 (nucleophosmin/nucleoplasmin 3)
- GTPBP2 (GTP binding protein 2)
- CNN2 (calponin 2)
- CCDC106 (coiled-coil domain containing 106)
- BTBD8 (BTB domain containing 8)
- CA5BP1 (carbonic anhydrase 5B pseudogene 1)
- FKBP10 (FKBP prolyl isomerase 10)
- ZYX (zyxin)
- BTBD2 (BTB domain containing 2)
- FMO4 (flavin containing dimethylaniline monoxygenase 4)
- PHACTR4 (phosphatase and actin regulator 4)
- POLL (DNA polymerase lambda)
- TESK2 (testis associated actin remodelling kinase 2)
- ZHX2 (zinc fingers and homeoboxes 2)
- CHAC1 (ChaC glutathione specific gamma-glutamylcyclotransferase 1)
- FAT4 (FAT atypical cadherin 4)
- XRCC3 (X-ray repair cross complementing 3)
- ORAI3 (ORAI calcium release-activated calcium modulator 3)
- CYP27B1 (cytochrome P450 family 27 subfamily B member 1)
- FGF23 (fibroblast growth factor 23)
- ELOVL4 (ELOVL fatty acid elongase 4)
- NTSR1 (neurotensin receptor 1)
- KIFC1 (kinesin family member C1)
- CAPN15 (calpain 15)
- ZNF37BP (zinc finger protein 37B, pseudogene)
- KLHL26 (kelch like family member 26)
- IFIT3 (interferon induced protein with tetratricopeptide repeats 3)

Set: metoclopramide-4285
